azithromycin pseudomonas aeruginosa gpl84 gse12738 chdir
Homo sapiens, Enrichr library Drug Perturbations from GEO 2014

Study: GSE12738
Set type: genes differentially expressed after treatment with a drug or compound
Resource: http://www.ncbi.nlm.nih.gov/geo/

Up-regulated or higher (816):
ACACB, ACCC, ACEF, ACHE, ACNA, ACNB, ACSS2, ADHA, AER2, AGUA, AHPC, AHPF, ALGP, ALGQ, ALGR, AMBB, AMBC, AMBD, AMBE, AMIB, AMPDH3, ANPEP, ANSB, ANTA, ANTB,
AOTJ, AOTP, APOBEC3G, APRA, APRE, APRI, ARCA, ARCB, ARCC, ARGJ, ARNA, ASPA, ATOB, ATPG, BDHA, BIOB, BKDA1, BKDA2, BKDB, CAVIN4, CBPD, CCME, CCMH, CCPR, CHIC,
CHPA, CIOA, CLPB, COAB, COXA, CPO, CSPD, CTTP, CYSK, DADX, DAPB, DCTA, DDLB, DESA, DHCA, DNAJB6, DNAK, DNAN, ENO, ERAL1, ERVMER34-1, ETFA, EXAC, FABH2, FAHA,
FAOA, FCRL3, FDNG, FDNH, FDNI, FDX2, FIMV, FLGE, FLGG, FLGK, FLGL, FLIC, FLID, FLP, FNTA, FPVA, FPVR, FRR, FTSQ, FTSW, FTSZ, FUMC1, FUSA1, FUSA2, GABD,
GABT, GCD, GCDH, GCPE, GCVH2, GCVP2, GCVT2, GDHB, GLCB, GLMM, GLNA, GLNK, GLTA, GLYA1, GLYA2, GMDS, GREA, GRPEL1, GUAA, GYRA, HCNC, HEML, HEMN, HFLC, HISD,
HISS, HITA, HMGA, HPD, HSLU, HSLV, HSPD1, HSPE1, HTPG, HUTG, HUTU, IBPA, ILVC, ILVE, INFB, ISCA, ISCU, KATA, KYNU, LARS1, LASA, LASB, LASR, LDH, LECA,
LEUA, LEUB, LEUC, LIPB, LIS, LIUA, LIUB, LIUD, LIUE, LONP1, LPDG, LPDV, LPTF, LPXA, LYPLA2P1, LYSC, LYSS, MDCA, MDCC, METF, METG, METK, METZ, MEXB, MEXG,
MEXH, MEXI, MLIC, MLTB1, MLTD, MMSA, MMSB, MOAA2, MREB, MRPL36, MSCL, MT-CO3, MUCD, MURG, NAPA, NAPB, NAPC, NAPD, NAPE, NAPF, NENF, NFS1, NR2E3, NRDA, NRDB,
NRDJA, NRDJB, NUOD, NUOE, NUOF, NUOG, NUOH, NUOI, NUOJ, NUOK, NUOL, NUOM, NUON, OPDO, OPRB, OPRC, OPRE, OPRF, OPRI, OPRM1, OSMC, OSME, PA0027, PA0028, PA0038,
PA0039, PA0048, PA0049, PA0050, PA0052, PA0055, PA0060, PA0068, PA0102, PA0107, PA0111, PA0122, PA0141, PA0158, PA0175, PA0177, PA0178, PA0200, PA0213, PA0271, PA0290, PA0315, PA0318, PA0329, PA0384,
PA0399, PA0400, PA0446, PA0449, PA0459, PA0471, PA0484, PA0505, PA0506, PA0553, PA0558, PA0565, PA0567, PA0572, PA0586, PA0587, PA0588, PA0613, PA0614, PA0615, PA0616, PA0618, PA0619, PA0620, PA0622,
PA0623, PA0624, PA0626, PA0629, PA0633, PA0634, PA0635, PA0638, PA0639, PA0645, PA0656, PA0660, PA0667, PA0704, PA0713, PA0717, PA0722, PA0744, PA0745, PA0779, PA0793, PA0797, PA0848, PA0862, PA0929,
PA0938, PA0962, PA0974, PA1011, PA1033, PA1041, PA1048, PA1059, PA1076, PA1088, PA1093, PA1103, PA1118, PA1122, PA1123, PA1135, PA1137, PA1198, PA1199, PA1202, PA1244, PA1245, PA1323, PA1324, PA1327,
PA1339, PA1358, PA1366, PA1404, PA1414, PA1441, PA1458, PA1459, PA1462, PA1464, PA1471, PA1530, PA1550, PA1551, PA1571, PA1618, PA1641, PA1728, PA1732, PA1742, PA1746, PA1761, PA1772, PA1784, PA1789,
PA1830, PA1870, PA1874, PA1875, PA1876, PA1877, PA1880, PA1887, PA1888, PA1914, PA1930, PA1951, PA2021, PA2024, PA2030, PA2031, PA2066, PA2067, PA2068, PA2069, PA2110, PA2111, PA2112, PA2114, PA2116,
PA2134, PA2143, PA2146, PA2165, PA2166, PA2169, PA2171, PA2172, PA2173, PA2174, PA2182, PA2190, PA2197, PA2274, PA2328, PA2330, PA2331, PA2365, PA2366, PA2367, PA2370, PA2378, PA2381, PA2384, PA2405,
PA2411, PA2412, PA2414, PA2415, PA2433, PA2483, PA2504, PA2552, PA2553, PA2564, PA2565, PA2566, PA2567, PA2572, PA2573, PA2575, PA2582, PA2588, PA2605, PA2606, PA2609, PA2618, PA2631, PA2633, PA2659,
PA2733, PA2746, PA2754, PA2760, PA2779, PA2780, PA2781, PA2788, PA2805, PA2815, PA2827, PA2864, PA2868, PA2937, PA2939, PA2950, PA2957, PA2992, PA3017, PA3023, PA3031, PA3038, PA3040, PA3041, PA3042,
PA3089, PA3091, PA3123, PA3173, PA3179, PA3185, PA3187, PA3190, PA3214, PA3234, PA3235, PA3259, PA3274, PA3287, PA3302, PA3309, PA3313, PA3326, PA3329, PA3330, PA3331, PA3332, PA3334, PA3399, PA3415,
PA3416, PA3417, PA3425, PA3435, PA3450, PA3451, PA3459, PA3460, PA3461, PA3465, PA3471, PA3496, PA3520, PA3529, PA3530, PA3533, PA3535, PA3572, PA3613, PA3614, PA3615, PA3628, PA3632, PA3634, PA3674,
PA3688, PA3691, PA3712, PA3723, PA3754, PA3767, PA3784, PA3785, PA3801, PA3804, PA3819, PA3833, PA3846, PA3848, PA3919, PA3921, PA3922, PA3923, PA3924, PA3952, PA3972, PA3981, PA3998, PA4012, PA4078,
PA4112, PA4129, PA4130, PA4131, PA4132, PA4134, PA4139, PA4141, PA4171, PA4218, PA4220, PA4222, PA4223, PA4290, PA4294, PA4311, PA4312, PA4324, PA4357, PA4358, PA4359, PA4372, PA4377, PA4379, PA4395,
PA4401, PA4423, PA4453, PA4454, PA4458, PA4459, PA4465, PA4474, PA4475, PA4496, PA4523, PA4536, PA4558, PA4570, PA4573, PA4575, PA4578, PA4606, PA4608, PA4611, PA4641, PA4648, PA4649, PA4651, PA4657,
PA4676, PA4677, PA4686, PA4701, PA4702, PA4709, PA4717, PA4735, PA4736, PA4738, PA4769, PA4842, PA4870, PA4874, PA4877, PA4880, PA4915, PA4925, PA4943, PA4958, PA5027, PA5037, PA5047, PA5052, PA5059,
PA5061, PA5064, PA5078, PA5079, PA5080, PA5094, PA5101, PA5106, PA5134, PA5148, PA5174, PA5178, PA5181, PA5201, PA5217, PA5220, PA5222, PA5231, PA5233, PA5245, PA5258, PA5271, PA5285, PA5301, PA5303,
PA5305, PA5313, PA5329, PA5339, PA5340, PA5346, PA5348, PA5359, PA5422, PA5424, PA5435, PA5445, PA5460, PA5461, PA5475, PA5487, PA5527, PA5545, PA5546, PABPN1, PAGL, PCHA, PCHB, PCHC, PCHD,
PCHE, PCHF, PCHG, PCM, PEPP, PFPI, PGI, PHAC2, PHAF, PHEA, PHHB, PHHC, PHNB, PHOQ, PHZB1, PHZC2, PHZD2, PHZE2, PHZG2, PHZH, PHZS, PILJ, PILM, PILN, PILO,
PILP, PILQ, PILR, PIV, PLCB, PMBA, PMPR, PNP, PPA, PPC, PPCDC, PPIA, PPIC2, PPK, PPRA, PPRB, PPRC1, PQSB, PQSC, PQSD, PRFC, PRNP, PROS1, PRPB, PRPD,
PRTN, PSLB, PSLC, PSLD, PSLE, PSLF, PSLG, PSLL, PTA, PTRB, PURA, PURC, PURM, PVDA, PVDD, PVDF, PVDH, PVDL, PVDS, PYKA, PYRH, QOR, QRSL1, RAD51, RCPA,
RHL, RHLA, RHLB, RHLC, RHO, RMLA, RMLC, RNE, ROXR, RPLE, RPLM, RPLO, RPLP, RPLQ, RPLR, RPLV, RPLX, RPMD, RPME, RPMF, RPMH, RPOA, RPOB, RPOC, RPOD,
RPOS, RPOZ, RPSC, RPSD, RPSE, RPSK, RPSL, RPSM, RPSN, RPSP, RPSQ, RPSS, RPST, RPSU, RSMA, S100A6, SDAA, SDHD, SECA, SECB, SECD, SERS, SLC27A5, SLC51A, SMARCB1,
SODB, SODM, SPAG9, SPEC, SPOOJ, SPUB, SPUC, SPUD, SPUG, SPUI, STX8, SUCA, SUCB, SUCC, SUCD, SURA, TADA, TADC, TADD, TADG, TAL, TBX22, THEMIS, THYA, TKTA,
TOLB, TOLQ, TONB1, TPO, TRIM54, TRXB2, TUFA, UREA, VALS, WAAC, XCPQ, XCPT, XCPY, XDHB, XENB, YFIB
